Organism: Rattus norvegicus
Source: Enrichr library TG GATES 2020
Set type: genes differentially expressed in rat or human cells and tissues after a compound
Resource: https://toxico.nibiohn.go.jp/english/

Genes (387):
Spag9, Mpg, Ripply1, Elovl6, Olr59, Gfra3, Herc3, Ivns1abp, Serpine2, Bcl2l11, Snapc1, Sorl1, Spsb4, Traf3ip2, Wipf1, Sox4, Fnip2, Ablim3, Cxcl10, Nceh1, Cr1l, Tbc1d9, Il1r1, Trim24, Brd4,
Slc13a4, Sgk1, Zdhhc23, Ahsp, Ddx18, Omd, Mycl, Tmem176a, Spink1, Prlr, Rhobtb1, Obp3, Cyp2c13, Popdc2, Abhd3, Atp6v0e2, Cimap1b, Cited2, Slc35c2, Stac3, Cyb5b, Cers6, Acsl5, Rdh5, Paqr9,
Lmnb1, Srpk2, Ammecr1l, Plaat3, Ltbp1, Serf1, Elapor1, Dipk1c, Lipa, Slc34a2, LOC102552343, Ly75, Rbm5, Herpud1, Idh2, P2ry2, Ticam1, Dipk2a, Cgn, Me1, Cux2, Klhl15, Epb41l1, Cyp3a23-3a1, Col6a3,
Zscan21, Sult1c3, Sfmbt2, Nfix, Ehbp1, Hdc, Phldb2, Dhrs7, Tmem17, Rbm39, Crem, Sult4a1, Eeig2, Inpp1, Slc22a30, Eml4, Zscan5b, Lama3, Nox4, Acsm3, Ppm1k, R3hdm2, Itga6, RGD1559600, Cav2,
Rnf144a, Slc27a5, Slco3a1, Xk, Thumpd1, METTL7A1, Wfdc21, Stk10, Prickle1, Inhba, Col5a2, Hsd11b2, Depdc5, Creb3l1, Zfp592, Slc6a6, 2610008E11Rikl, Pmepa1, Tm7sf2, Eri2, Lrtm2, Fbxw7, Aig1, Syne1, Tbl1x,
Med13, Rbm26, Ces1d, Atxn7l1, Csrp1, Map2k6, Acsl3, Slc3a1, Ucn2, Ddah1, LOC102554026, Awat1, GM20498, Slc7a5, Syne2, Slc16a1, Prss32, Hao2, Cyp2u1, Sult1c2a, Slc25a25, Kiaa0040, Epha3, Baz1a, Tmem37,
Loxl2, Igfbp3, Sult1e1, Rhag, Slc30a10, Ccdc85c, Plxnb1, Nim1k, Cyp7b1, Rpia, Slc22a25, Rab11fip5, Plcxd2, Cacna1d, GM13377, L3hypdh, Fchsd2, Nat8, Paqr7, St6galnac4, Slc25a48, Vps37b, Nr1d1, Hsdl2, Bmf,
Stau2, Zfp704, Abca1, Faap20, Ptprf, Hnrnpa2b1, LOC100912031, LOC100910558, Chmp4c, Slc25a33, Atf7ip, Tnfsf13, Glt8d1, Ugt2b1, Slc1a2, Trim36, Dennd2a, Akr1b7, Ulk1, Cyp4a8, Dusp1, Cdkn1a, Nrep, Cela1, Crybg2,
Gclm, St8sia1, Cavin3, Tmem150c, MUP8, Slc22a8, Serinc5, Sltm, Acsf2, Slc10a2, Skil, Zfp455l1, Apon, Proser2, Jade1, Golm1, Zbtb20, Cped1, Sesn2, Ccdc80, Cyp3a2, Mylip, Calcrl, Meox2, Fam89a,
Dlg5, Prcp, Ppp2r1b, Dapk2, Pde4b, Lmo7, Gpx7, Plin3, Mon1b, Thrsp, Zfp90, Kyat1, Klf10, Kcnma1, Pik3c2g, Anpep, Gpm6a, Akr1c1, Rbm48, Pdgfrb, Il13ra2, Pak1ip1, Osbpl3, Ugt2a1, Aldh1a1,
CRXOS, Sult2a6, Adora2b, Hacl1, Arhgap26, Crym, Aqp1, Cdc50b, S100a9, Fmo1, Bbs2, Slc2a1, Col14a1, Klhdc8a, Phlda3, Mbtd1, Ptger3, Zfp420, Tprn, Rarb, Poteml2, Sox7, Rab20, Slco1a4, Ppp2r5e,
Lss, Gca, Abtb3, Acat1, Btg2, Sik2, Ube2b, Frmd6, Acaca, Pex11a, Smim1, Sall1, Gsta3, INF2Q, Cdk14, LOC100912093, Srsf5, Aacs, Serpina7, Tent4a, Irgq, Pld1, Lifr, Gpr146, Ubash3a,
Ca5b, Tle3, Mfsd11, Tceal1, Ppp2r2d, Nectin3, Ugt2b34l1, Ccnl2, Akr1c3, Atp6v0a2, Huwe1, IGHM, Sema6a, Veph1, Aplp1, Sdr42e1, Mdfic, Snx8, Cldn10, Tbl1xr1, Akr1c14, Cyb561, Adamts7, Pdia5, Csrp2,
Ca1, Vangl1, Nucb2, Ednra, Foxa3, Gucy1b2, Ncoa7, H6pd, Ackr4, Tor3a, Ildr2, Klf3, Ugt2b34, Cyp26a1, Cry1, Steap3, Cldn3, Cmya5, Tcea3, Abcb1a, H1f0, Cxcl13, Trim2, Hnrnpu, Hsd11b1,
Phtf1, Atp11a, Ca3, Nat10, Galc, Ldhd, Rgs16, Gstm7, Ltc4s, Cmc1, Per2, Tenm2, Col1a2, Map4k4, Hmgn3, Cyp2a2, Tnfrsf11b, Naprt, Esm1, Tef, Mup4l1, Tgfa, Mcpt1, Cyp4a3, Alas2,
Rwdd3, Nt5e, Tc2n, Rb1, Susd2, Wsb1, Rtn4rl1, P2ry1, Ca8, Nr1d2, Csad, Arrdc3

Gene set: 28d CLM
